Organism: Homo sapiens
Source: Harmonizome dataset LINCS L1000 CMAP CRISPR Knockout Consensus Signatures
Set type: gene perturbation
Association: gene-gene associations by differential expression of gene A following perturbation of gene B
Measurement: gene expression by L1000 assay

Increased expression (250):
XIC, SMC1A, HSPA1A, CASP10, HS2ST1, KYNU, ANXA3, COG7, GNAS, TNFSF10, RTN2, S100A8, CHST15, DKK1, WWC1, CLEC2B, KRT23, L1CAM, CEMIP, PEG10, LCN2, THBS1, NIBAN1, HSPA6, PDZK1IP1,
KLK10, STAT3, TM4SF1, ADGRG6, VNN1, SNX7, COL11A1, PLIN2, SH3GLB1, LYPD1, TFAP2C, KLK7, GBP1, KLK5, OXTR, GCH1, PCSK1N, S100A9, SGK1, DDX3X, LPIN1, KDM6A, CITED2, USP9X, ADM,
DHRS2, CPE, PLEKHM1, LITAF, GATA6, NDFIP1, SLPI, MYH10, DNAJA3, IL6ST, SAMD4A, KRT15, KRT81, CD200, THBS2, CDKN1A, AMOTL2, PTGER4, IFIT3, CADM1, NPTX2, PIEZO2, AMIGO2, CXCL10, MEIS2,
PHLDA1, MYO1B, NXN, IER5, IL1RAP, DLK1, DMD, EDN1, DPYD, OSBPL10, MICB, CALML5, LPAR6, LAPTM4B, ADGRE1, ROBO1, CXCL11, MCL1, CORO1C, KRT14, MYOF, CD40, PERP, KLK11, TRIB3,
SGCE, EIF5A, S100A7, KLK8, INHBB, GOT1, DNAJC12, HACD1, GLS, SST, NPAS2, RHOF, ATP6V0E1, GBP2, TNS3, CD55, GASK1B, EPHA2, ABLIM1, FCN1, AIM2, ZBED2, ABCC1, GSTM3, BCAT1,
GPRC5A, COL15A1, ORC1, RRAGA, SOCS2, PELI1, CD74, ACTG2, SERINC1, GPX3, NEU1, CXCL12, OSMR, CLDN1, RPS6KA3, AK4, JMJD6, PSMA7, NPIPB3, FZD6, LOXL2, TUFT1, SLC38A1, EPS8L2, CTSS,
UBFD1, CDA, RAB5IF, MGLL, HOXD1, TGFBR3, B4GALT5, MAP1LC3B, PTTG1IP, NPR1, NOLC1, GALNT14, SKAP2, PIP, DEFB1, OSBPL9, AREG, EIF1AX, TGFB2, DNAJA1, SCGB2A1, PXDN, TFPI, VTCN1, SNAI2,
MCFD2, SOAT1, AQP3, SEZ6L2, PPP2CB, SERPINB1, SNX10, COL9A3, CRABP2, H3-3B, IFI27, KCNJ16, RAB11FIP1, IL10RB, ARHGEF3, CRK, DDX21, ADAM17, LGALS13, PUDP, PMM2, WIF1, HACD3, HSPH1, WT1,
LGALS3BP, MT2A, FN1, PLK2, TNFRSF10B, HPD, TPM4, CX3CL1, HMGCS1, IL32, HTRA1, EIF2S3, TDO2, ARHGAP29, PGAM1, ATAD2, KDM5C, LDLR, MMP7, BICC1, ZNF512B, OAT, PRSS21, MARCKS, DNAJC6,
SLC2A5, CHGB, RUNX1, MVP, CILP, SLCO3A1, ACP2, TENT5A, RBMS1, ECM1, LAMB1, PFKFB3, SOWAHC, ELL2, ARNT2, ZNF91, FMO1, CX3CR1, TUBB2B, PON3, CCDC6, RIPK4, HSP90AB1, PTGIS, DCHS1

Decreased expression (249):
RPS4Y1, EIF1AY, KDM5D, DDX3Y, FIS1, SSBP2, CDC20, TFF3, TPSAB1, SLC4A4, AGR2, SPINK1, CD81, JCHAIN, LTF, PAN2, CHEK2, USP9Y, SNCA, WDR7, ADIRF, IGFBP6, RAMP1, ZBTB18, FKBP11,
FCGRT, UAP1, TSPAN8, TRPM4, SERPINF1, TMT1A, SYT1, HMGB2, COPS7A, OLFM4, IMPA2, UBE2S, USP7, CST3, PENK, LGR5, CD320, MGP, NRN1, GPX1, HERPUD1, SPRED2, NOTCH3, AKAP7, SELENBP1,
CPA3, LOXL1, AKAP8, LY86, GRIA2, STEAP1, GALNT7, PTP4A2, SLC6A8, LSM4, CEBPA, CNTNAP2, PAK1, PTN, MAOA, TCF4, TBX3, PTGDS, TNFAIP6, HMGB3, LTBP1, GATM, AKR7A2, NME3, PRKY,
PRDX2, LEFTY1, BAD, HSD11B1, PPA2, NEK2, VRK1, MAGED1, CYB5A, HMGB1, DDX39A, ATP8A1, XK, TECR, DBF4, HPGD, RAB40B, CALML4, RARRES1, SLC7A8, PLTP, RAPSN, TTTY15, THAP12, PRKDC,
FGFR3, LRIG1, PPARG, TMSB15A, EPHA4, NUDT11, KRAS, HDHD5, RPS6KA2, SNRPD1, DCXR, LPAR1, PPP3CA, THYN1, KIAA0930, PRKCB, GSTA4, YBX3, BANK1, AGTR1, C1S, NDRG2, MARCHF2, SFTPB, CPM,
VAMP1, SYBU, NEO1, DHRS11, EFNB2, KANK2, IMPDH2, CDO1, PON2, TMEM106B, NDUFB7, AMACR, POU2AF1, ECI2, SERPINB6, ZSCAN18, ADH1C, AVL9, GNB2, CHCHD7, MDK, B9D1, SLC3A1, TRAPPC2L, GRAMD4,
APLP2, GALNT1, GOLIM4, PRKCZ, COX7A1, BHLHE41, NAA15, AP2S1, CLEC11A, NETO2, SKP2, PSMD3, PRKCSH, RPS5, TSPAN13, HS3ST2, ABCC4, TRIP6, DACH1, HSD17B4, PIR, PLBD1, GGCT, ARL4A, HMGN5,
SIRT3, TPM2, SETBP1, LSM5, RNASE1, LINC00339, ACSL5, REG3A, NPC2, MAN1C1, NUDT1, SFTPA2, PRODH, NSUN5P1, TSPAN1, ZNF22, IQGAP2, FMO3, PHYH, MFHAS1, EEF1D, TCN1, C1R, MLF1, PRC1,
KRT19, LSM2, UGT2B17, CA12, PLA2G7, SLC26A2, MCM7, LTBP2, CR2, MRPL12, MAP2K2, CENPX, CTSH, GSAP, DPM3, SHLD2, FGF13, METRN, EVA1B, MSX1, UCHL1, KRT20, GSTT2, SPA17, TMEM168,
PBK, CCL19, ATP5MC2, TBC1D12, MED22, RFC4, GINS1, PIK3R1, CD99, HPF1, NTRK2, QDPR, SMAGP, ZMIZ2, POP5, MYCL, TBC1D16, GALNT12, SMARCA4, ATP6V0E2, RLIG1, MUC5B, PGAP3, CCL13

Set: SLC66A1L
solute carrier family 66 member 1 like (NCBI Entrez Gene Database, 152078)
Link: https://ncbi.nlm.nih.gov/gene/152078
